# LACC1

Organism: Homo sapiens
Source: Harmonizome dataset LINCS L1000 CMAP CRISPR Knockout Consensus Signatures
Set type: gene perturbation
Association: gene-gene associations by differential expression of gene A following perturbation of gene B
Measurement: gene expression by L1000 assay

laccase domain containing 1 (NCBI Entrez Gene Database, 144811)

Increased expression (249):
MAP7, IFI27, SSBP2, ISG15, S100P, PTK2, MX1, CLEC2B, PERP, MFAP5, IFIT1, HMOX1, IRF7, XIC, TUFT1, TNFSF10, DCN, CXCL10, CXCL11, IFI44L, BIK, GNG11, SCGB2A1, PLAAT3, IFI6,
ASNS, AMIGO2, LY96, SNAI2, CD55, IFI16, F2RL1, SGK1, BEX4, HSPA1A, CFB, GADD45A, PLK2, GALNT3, ZNF91, RNASE1, TSPAN13, STAT1, IFIT3, EPCAM, PFDN4, CEACAM6, PDGFC, AZGP1, EVI2A,
THBS1, MIR22HG, NPEPL1, HSPA2, RSAD2, TPPP3, NNMT, FOLR1, COG7, DEPTOR, LIMK2, EHF, RND3, SMPDL3A, IL18, GPNMB, ISG20, CCNA2, KLK5, MYC, CRYAB, TPM4, PXDC1, COMP, PDZK1IP1,
QPCT, MVP, ITGAV, ATF3, FOXO1, CXCL14, H2AC6, DEFB1, MYO6, TM4SF1, GAB2, PRSS8, ABCG1, SFRP4, F13A1, CXCL8, FNDC3B, RNF6, PRKAR2B, S100A8, CLC, IFI44, TAP1, CD14, AHR,
RAB9A, MX2, NOX4, SERPING1, NUPR1, TPD52L1, MYRF, COL15A1, COL11A1, TOX3, MS4A4A, DNAJB2, EIF2AK3, ADIPOQ, STK26, SERPINB2, AKAP8, CHAC1, FHL2, S100A9, AMDHD2, KLF5, C1QTNF3, CDKN1A, TCN1,
PHACTR2, TFPI2, CEL, PPP1R15A, RTP4, SOD2, ZNF394, PTER, CALB1, CASP10, EGR1, AMOTL2, PTS, GDF15, TIPARP, SKAP2, ANXA3, CD163, TENT5A, TPSAB1, DSE, MMP9, LSM5, OAS3, SYNGR3,
FILIP1L, MMP10, JUP, PROM1, PRSS23, IFI35, UBE2L6, CTSK, TNFRSF12A, MBNL2, CCN2, ADM, PLSCR1, TGFBI, SLC38A1, GAS6, PARP12, SOWAHC, COL10A1, NCF4, TRIM22, PTK2B, NPR1, RESF1, HERC6,
NPC1, STX3, FCGR2A, HTR2B, PDGFD, GPRC5A, OSR2, LCN2, JMJD1C, VLDLR, HOXB7, GALC, PLXNC1, IL6R, MXRA5, MTCL1, GREM1, HTRA1, HSPA6, TGFA, NT5E, IRF9, LRRC15, NEU1, ZNF652,
CLIC5, C3orf52, ELF4, COL4A5, C1QB, CAV2, PLBD1, CPM, KIF5B, AKAP9, HEBP2, SLC38A2, CD36, AIM2, ZKSCAN1, KRT23, GZMA, PSAP, FRMD4B, HOXB2, RALA, ELK3, MBL2, CXCL1, PMAIP1,
HECA, RIPK2, LXN, RIGI, FABP4, KRT19, EFNB2, POLDIP2, MGAM, POLR2D, TASOR2, GNS, OPTN, TACSTD2, FYB1, C1QA, MYOF, NRCAM, EMX2, EML1, DAB2, HOXC6, TARS1, HSPB1

Decreased expression (250):
RPS4Y1, PRPF4, PTCH1, OXA1L, OLFM1, DCXR, EIF1AY, KDM5D, NES, TMSB15A, BEX1, SFTPA2, NFATC3, FBP1, CCNF, NUDT11, SFTPB, GLOD4, OPHN1, LTA4H, FASN, DMD, RELN, ACAT2, SYNM,
ZBTB18, ANXA6, MYBPC1, XPO7, MGP, NFIB, LRP4, PRKDC, VSNL1, ATP1A2, TSPAN7, FXYD6, EIF4B, ENO2, LMO3, CPS1, ZDHHC6, EMP2, MAMLD1, PRKCA, CDH2, FADS1, GSTT1, NEIL3, SCD,
NCAPD3, LIG1, WIF1, MOXD1, SUSD4, A2M, B3GNT1, NUCKS1, DKK1, SCD5, H2AZ2, SRC, ARL6IP1, CRABP1, NAV2, SLC35E2B, NR2F1, SERPINB4, LMNB1, SORD, HMG20B, GOLGA8A, IMPDH2, PKIA, HAUS4,
UNC13B, IL17RB, ITIH2, BRD3, AKT3, PRDX2, EPRS1, TCTN2, EIF2AK2, ALCAM, IGFBP5, GNG4, TECR, MATN2, SERPINA7, RAPSN, MAB21L2, COL4A3, RGS4, IMPA2, GPI, PTDSS1, SMARCA1, COG4, SLIT2,
DDX3Y, BGN, DHRS3, MAOB, DUSP2, TNC, ICMT, MMP12, CNTNAP2, RRAGA, CADPS2, CES1, RBBP4, PTN, UQCRC1, CHEK2, PCYOX1L, APOC2, TMEM38B, HADHA, ALDOC, CCNI, CYP2C9, TBC1D1, TARDBP,
THYN1, RFC5, PLPBP, GSTA4, ATP5MC2, MTHFD1, CYP4F3, SF3B3, NUP188, C14orf132, DIRAS3, GOT2, SOX9, C9, KAT7, PNMA2, KIF15, DIO2, IKBKE, FGL1, IGFBP4, CDKN2C, EPHB2, HSD17B4, POLE3,
SFTPC, WFDC1, FANCC, HNRNPD, SNRPA, TP53, GUSB, MT1E, LOC730101, NHERF1, FGR, ALDH6A1, NEK2, ALDH1A2, KCNN2, KYAT1, HNRNPH1, COL1A2, ATP1A1, NEBL, SCGB1A1, ALDH3A2, GAP43, DHCR24, CSRP1,
UGT2B28, PRPH, NCAPH, PPARGC1A, PDE4B, HAUS5, FLOT2, GAPDH, TMT1A, GGCT, CS, SCML2, ASH2L, HAL, MT1H, RBM8A, GLB1, SOBP, FOXM1, ACOX3, KCNN4, SERPINB9, WDR7, FERMT1, NUP85,
ISL1, PLK1, GPD1L, ANP32B, FH, MLPH, KLK13, TSPO, ALDH9A1, IGFBP1, RPS6KA1, COL6A1, DPYD, PLCB3, ADAM19, STX1A, RRM1, MTARC1, ACOX2, KCNMB1, MTARC2, GLUD1, PCGF2, CDC42EP4, PRPF8,
NR1H2, EXO1, B4GALT6, RPL14, SLC37A4, SLC47A1, TOMM20, AKR1B10, CLIP3, POLA1, HDAC6, BCKDHA, FKTN, TNS1, HEY1, KRT1, ELOVL5, CSPG5, GABBR1, VIPR1, ASF1B, MIA3, MYH11, TMBIM6, TARP

Link: https://ncbi.nlm.nih.gov/gene/144811
